Engineering Directs Vascularization Multilineage GSE159491 3
Homo sapiens, Enrichr library RNAseq Automatic GEO Signatures Human

Study: GSE159491
Set type: genes differentially expressed between conditions of a GEO RNA-seq study

Up-regulated or higher (250):
TMT1A, CPHL1P, MAT1A, SERPINA5, SLC38A3, IGF2, AKR1C1, C8B, CA3, HPN, HABP2, MASP1, ACSL1, TRIB3, KNG1, IDH2, CTSD, NR5A2, PRAP1, AQP3, ASGR2, PLG, SLC37A4, EHF, PPP1R3C,
CBX4, APOC2, TMEM220, ACADSB, SLC13A5, DGAT2, ECSCR, GPD1, RNASE4, SLC43A3, AKR1C3, INSIG1, MTTP, UGT2B11, IGFBP3, SLC7A2, SNTB1, C1orf115, CXCL8, PRSS2, ATF5, ENPP2, TBC1D8, UGT2B4, G0S2,
TST, CRYL1, CCL20, ENPP1, AFMID, GJB1, ID2, NTS, LGALS3BP, ALDH1A1, GMNN, AJUBA, SAA4, SERPINA7, HPD, PPP1R1A, CES1, PECR, F10, PDZK1, CPS1, CES2, LOXL4, FAM162A, VCAM1,
RAPGEF5, NEBL, STOM, AGPAT2, ORM1, CA2, GLYATL1, FADS1, BKGD, FBP1, ST6GAL1, ABCC2, PROC, ORM2, SERPINA6, MYH4, DDC, TFR2, DHRS3, ANXA9, SLC27A2, SDC2, CD68, WDR72, GAMT,
ALB, AKR1C2, HHEX, AMBP, REEP6, NUPR1, EGFL7, A1CF, SMLR1, SLCO2B1, LIPC, AKR1D1, HSD17B2, CD302, ITIH3, GC, SLC39A5, AADAC, CYP2C18, BAAT, DUSP9, SLC38A4, DDIT4, FTL, ETFB,
NPC1L1, TDO2, HP, SERPIND1, ACAA1, F2, SAMD9, SERPINA10, CDKN1C, HMGCS1, MSMO1, CASP4, ITIH1, GSTA2, TSPAN6, PCSK9, RBCK1, SERPINF2, INHBE, ITIH4, ACSL4, CLDN1, C4A, KLHL13, MAN1A1,
IL23A, CYP27A1, ABCA5, ERBB3, CREB3L3, HGD, CER1, HLA-A, FABP1, FGA, S100P, EPHX2, CAT, SPP1, ESM1, SERPINC1, HMGCS2, MPC2, SIGMAR1, PLA2G12B, KRT17, SORL1, TMEM176B, COMT, GLUL,
RARRES2, C3, MAOB, FMO1, HYAL1, PCK2, ASS1, GPAM, LRG1, GK, TMEM45B, TP53INP1, C5, S100A14, ABCC6P1, ABCC3, ABCG1, HADH, PLIN2, GALT, ESPN, SERPING1, CFH, TNNC1, SCD,
POF1B, EDNRB, GLCE, SLC43A1, SLC30A10, ANGPTL3, ACAT1, AGT, PHYH, MID1IP1, KLB, ENTPD5, MST1, ITIH2, ALDH6A1, CLGN, GSTA1, SLC22A9, C1S, SLCO4C1, GDF15, TMEM176A, UPK1B, C2, RBP2,
ACAD11, SERPINA4, C1R, ASGR1, IDH1, L1TD1, C2orf72, CP, PAQR8, TAFA4, AHSG, AIG1, CFI, GLUD1, PRSS1, FMOD, APOL6, BTG1, RIDA, IFI30, TMPRSS6, CEBPA, TAT, FGG, SULT2A1

Down-regulated or lower (250):
NOSTRIN, C12orf75, LAMA1, SOCS2, CSRP1, PTGS2, ANXA1, USP54, SLC7A7, AZIN1, KEL, ETS2, SLITRK4, IFNGR1, MATN3, ST6GALNAC1, MITF, MDFIC, STAM, MYL7, MICAL2, PDLIM3, MYOF, MOSPD1, DPYSL3,
ATP13A3, CCND2, SLC16A4, ANOS1, ABRACL, SH3GLB1, F3, MFHAS1, HDAC9, IFFO2, SYTL2, WASF3, ATP1B3, ANXA3, FRMD6, S100A10, EFNB2, S100A11, BEND6, SLC25A24, PROM1, PROCR, ZYX, PRSS23, TSPAN14,
CDC42EP3, PLAAT3, SETD7, GARIN1B, DSTN, CTPS1, BAG2, WLS, JPT1, ERI1, SCN9A, STX3, CFTR, DGKA, ALDH1B1, IGF1R, LRRN1, ABLIM1, LAYN, PCSK7, CRIM1, LCP1, RIPOR2, C3orf52, ZNF462,
ROR1, CPPED1, GCNT4, FHL2, FABP5P7, MICAL1, STK38L, CLTA, TRIM16, CPE, EDN1, ACTC1, EMP3, PLK2, ITGA2, CELF2, MAP1A, MFGE8, SLC35F2, STXBP6, OLR1, DDAH1, SLC16A1, CPA2, OCIAD2,
OSMR, COL1A2, LIFR, GCNT2, NEXN, F2RL1, PRRG1, LMCD1, CSRP2, CDKN2B, KRT7, FRZB, TNFRSF21, CNN2, CST1, SPRING1, PALLD, COL12A1, MYL4, ELOVL7, ARL4C, LIN28B, KCNJ16, P2RY1, CLIC5,
FAM177A1, SLCO2A1, TRIM16L, PFKP, MPZL1, ANKRD1, COL4A6, ACTA1, GLS, MAMDC2, PCDH7, HACD1, USP53, SH3RF2, TMEM144, KITLG, TPM2, QPCT, PPP1R12B, EDIL3, CDH3, RALB, MLLT11, LUM, RNASE1,
ENC1, ERVV-1, PSTPIP2, UBE2J1, REXO2, TNFAIP8, HSPB8, DEGS1, ERVV-2, LIMA1, TAGLN2, MYL6, SLC15A2, AKAP19, LIMCH1, SERPINB6, KIF1A, TSPAN5, TUBB6, DIAPH3, CD55, FSTL1, RHOBTB3, ODAPH, OGFRL1,
NFE2L3, HAPLN1, HIGD1A, VLDLR, MYOZ2, CAPN2, CCN1, NKAIN4, TENM3, OXTR, BEND7, GASK1B, EXPH5, RAB6B, COTL1, ATP2C1, MMP24, CDH17, TRIML2, LIPG, CEACAM6, BNIP5, SLC1A3, STK17B, TUFT1,
RESF1, EMILIN2, RASL11B, CALD1, S100A6, PDLIM1, GLIPR1, YTHDF1, LRRC1, OTOGL, TUBB3, PODXL, CRABP2, ABCG2, SPARC, CYGB, MCC, SBSPON, PEA15, ADAM19, NPPB, LY75, GULP1, COL1A1, FABP5,
COL4A1, AL078584.1, VCL, ADM, TGFB2, PGCKA1, LDAF1, ERVMER34-1, SYTL5, GJA1, TPM1, LRP2, OVOL2, NABP1, GPRC5A, TAGLN, SUCO, PPFIBP1, CNN3, GLIPR2, C19orf33, CNN1, DNAJC15, MYL9, DCBLD1
